Organism: Homo sapiens
Source: Harmonizome dataset LINCS L1000 CMAP Chemical Perturbation Consensus Signatures
Set type: small molecule perturbation
Association: gene-small molecule associations by differential expression of gene following small molecule perturbation
Measurement: gene expression by L1000 assay

Increased expression (249):
SOX10, RBM6, FBXL7, MAGEA11, CTAGE11P, RYR3, MCHR1, LRRTM4, PMEL, MCM3AP, POLR3G, ROPN1B, DCT, ZNF208, KIF13A, ZBTB3, TKTL1, TENM1, FZD3, PTPN13, PTGES3, ERBB3, NAP1L2, MINAR1, MLANA,
MMP16, PRAME, RXRG, C22orf46P, ASB7, SEC14L1P1, DDX17, ST8SIA1, ZNF492, RLBP1, LINC00115, PCMTD2, SPECC1L, PI15, TRPS1, ZSCAN32, MAGEC1, NCK2, PTPRF, FAM186A, NUP214, CD4, STC2, TCF7L1, TNP2,
KCNJ10, PHKA1, IRX4, MARF1, SNX16, N4BP2L2, RFNG, TFAP2C, PRDM13, MCCC2, NPIPA1, PTPRK, PKD1P1, NXF2, TPTE, CABIN1, SPTLC3, GOLGA6A, CWH43, FAM234B, PANK3, APOC1, ASTN1, MPZ, GJC1,
SLITRK2, IL13RA2, REPS2, S100A10, PLEKHA8P1, PTPRZ1, MIA, GRB10, PIK3R3, RIPOR2, RAPGEF2, OPRK1, ZC3HAV1, VTCN1, ZNF674, BTNL2, HSD17B4, AFF4, RIT2, FABP7, ADGRG6, RCAN3, LONP2, POLR3E, STC1,
MC3R, GLOD4, PARP11, MAPK1, ERBIN, ZNF354A, APBB3, OPRPN, ZZEF1, ZNF41, SETD4, PTPRC, ZNF235, PHLDA1, RGS20, ANKH, GABBR1, ATP1B2, RASA1, CRABP2, SLC27A6, TAPBP, SUV39H2, FCF1, RBM28,
UBE2E3, CAPN6, RPGR, HLA-DPA1, CACNA1C, CALML5, ZNF675, TTC17, RAD54L2, ELOVL2, PHF10, RFPL1, BLM, ADD2, RGL2, ALDH5A1, CD59, TCN2, CHML, NOTCH2NLA, NT5DC3, GTF2H2B, HAL, ARIH2, CSAD,
BTBD18, PPWD1, NPHP1, GON4L, PEX1, GSPT1, SAGE1, IGFBP5, TUG1, PCNX2, AGO2, SCAF4, ACSBG1, FAM131B, ISG20, TMEM158, PIKFYVE, PDGFC, SLC28A2, GABRA2, KRT81, SDCBP, DHRS2, HCN4, MCF2L2,
NR0B1, MERTK, GRAMD1B, H4C7, RO60, ST13, EFS, THUMPD1, CEP55, GNE, NPRL3, NEK1, PRPF3, ALDH8A1, PAN2, UBXN2B, SIGLEC1, ZNF83, TRIP12, BCAN, ZNF471, HAUS6, PPP4R3B, SKIL, MPPED2,
GDF11, MIEF1, THAP9, PIAS1, ATXN3L, NDUFA6, IFFO1, KRTAP2-4, SDC3, PPARGC1A, BRCA2, TPD52, LINC01278, CCDC82, EDN3, ART3, KCNN2, DNAJA1, HTR4, MAGI1, IMMT, IK, TUBAL3, EPHX2, LPA,
RARS1, SEMA3E, ALG13, ZNF204P, DAP3, TAS2R8, CDH1, PTPRR, HMGXB3, SCN11A, PAX4, RUNX3, CDK2, FSTL1, WNT1, SMO, RAB9BP1, NSUN5P1, FZD7, FOLH1B, PLEKHB1, SHTN1, ZNF682, GSTT2

Decreased expression (343):
LAMA3, MAP1LC3C, BTN2A3P, USF2, FPGS, AKAP8L, RNLS, CLASRP, IHH, PEAK1, HNF4A, TMSB4Y, CEACAM5, MYO15A, GLP1R, CSF3, CCDC28B, SLC12A4, PADI1, ZDHHC3, MATN1, PDZD7, DES, BICDL1, ALS2CL,
OR10H1, PTGES2, LAMC2, OLA1, ADA, GNA15, SSNA1, MIR124-1HG, MILR1, PLLP, GAMT, WNT2, PRSS53, AK1, DSPP, HTR1E, ARL6IP4, KCNK10, PRY, RAB14, SCN2B, REM1, CACNG5, FGF17, DOK4,
HOXB3, PTCRA, CHRNG, KANK3, GPR37L1, MAPK13, FGF7, LILRA4, FZR1, VPREB1, SPEF1, MOSPD3, DDX54, CAVIN2, CHRNB2, PAPPA, KCNA10, CHRNA2, TRH, PRRG1, ANO10, ST7L, CYP2W1, PHF7, FUT2,
ERO1A, BRMS1, SAMD14, ANKRD53, SEMA6B, CAV3, IQCC, MRPL12, PTGIR, AKAP4, PRMT1, ERCC2, POLH, PPP3CC, CMKLR1, RBM17, KCNQ1DN, CNPY4, KCNIP2, CLSTN3, FTL, LMTK2, BIN1, ENC1, MRAS,
SFTPC, LILRB3, GUCA1B, SLC52A1, CCDC85B, PPP2R1A, SYP, BDH1, COL4A4, RASA3, CORT, SPIDR, BLK, GABRD, TBX6, TBXA2R, PSRC1, OR2H1, KCNQ3, VRTN, KLHL27, KIF5A, AGPAT2, CORO1B, DCPS,
TSR2, PRMT7, HS1BP3, ICOSLG, CLDN5, H6PD, PAX2, ABCG4, AQP4, GPR45, GJD2, RDH8, GET1, TFF2, CDK10, CD82, TPPP, OXT, ACTB, RHOBTB1, CCL2, OR1D2, BIK, IRAG2, CCL24,
HIGD1B, PLCD1, DYRK1B, ERLIN2, TSR3, CARTPT, MBOAT2, PLCH2, AGER, TNFRSF14, COX7A1, SNX17, NFKBIL1, UNC93B1, DIABLO, B4GALT7, GIT1, PPP4C, CEACAM21, TP53TG5, RAB35, NADSYN1, SPAG4, KIF1C, MYBPC3,
PSMD13, SIGLEC5, PCYT2, CA11, SPAG8, WDR18, ZMYND10, NFAT5, PAOX, MPPE1, GNL1, INE1, TINAGL1, QTRT1, ZDHHC24, LSM7, HACL2, DBH, NDUFS7, MADCAM1, IBA57, POMT2, EPHA1, MYL10, LRRN3,
FAT2, UGCG, LAMB3, CDH15, STIP1, ZFTRAF1, NCKAP1L, ANXA6, TBC1D8B, TMEM259, SNAPC1, NOVA2, PJA1, LSM12, TCN1, LY6G6D, CD79B, WFDC1, BLTP2, GPR137, PDE6G, YBX2, CLDN9, DIO3, IL3RA,
TMEM47, APC2, PAK4, KCNH4, GH2, WFDC8, RAB11FIP1, RPS6KA4, MPZL1, MAPKAP1, UNC13A, CLIP3, BCORL1, CXCL2, TRPC2, CCT7, NTM, EXD3, P2RX3, SLC28A1, IPCEF1, AAMP, NQO1, CDC42EP2, CALHM2,
ARPC5L, GYPB, PLPPR3, DEFA6, DDX50, ASB6, CTF1, B3GNT4, UBE2S, LDHC, ECSIT, CSF1, GSR, IKZF4, SLC44A4, LINC00652, SLC4A1, PTPN2, SPTB, ITPKC, LRCH1, RAP2A, PNMA3, TBX19, SPIN1,
CNN1, HRH2, NSMF, CDKN2B, ACVR2A, HTR1F, PRPF31, GNB1, GP5, CLEC10A, NOS2, SPTBN4, TOLLIP, KMT2D, MAG, MAFK, MKRN3, RABL6, HUNK, PKD2L1, APOBEC3F, TNNT3, NOP14-AS1, CDK18, STUM,
GCNT4, ZNF428, PKLR, RUNDC3A, PRB3, SLC17A9, LRRC41, LTK, CYP4F12, TFF1, RRAS, RFX2, FFAR3, MBL1P, CUEDC2, DAPK3, NPDC1, HIVEP2, PRPF19, KIF17, PTPN6, NCR2, ACTL7B, POLD2, SNPH,
HS6ST1, GADD45GIP1, PIBF1, TAF5L, ATP7B, THAP3, FBN1, FSTL3, MRPL4, GPX2, DMAC2, CXCR4, EPAS1, MYL3, GOLIM4, TCAP, FLRT2, RBM15B

Gene set: BRD-K87889654
